Organism: Homo sapiens
Source: ChEA3 benchmark signatures
Content: genes that go down after a single transcription factor is knocked out, knocked down or overexpressed (GEO study)

Genes (315):
H2BC12L, AIG1, SUMF2, CCL5, BIN2, ST6GALNAC2, SSB, MTDH, RHNO1, PDIA3P1, SEC61B, ALDH3A2, RNPEP, COX8A, ATP6V1G2-DDX39B, GOT2, EVI2A, SHMT2, IARS1, CTSG, MYC, MAP1LC3B2, ALYREF, GORASP2, RNASE2,
PRLR, TMED10, H2BC9, SELENOF, SNORA3A, RPL8, LRRC41, BPNT2, H4C12, DAP, MTARC1, EXOSC2, P4HB, NDUFC2, LRRC59, UBE2Q1, BLOC1S5-TXNDC5, COPZ1, WARS1, LDLRAD3, ZFX, MRPS15, OAZ1, CCPG1, CFAP20,
ATXN10, SCCPDH, TMED2, TSPAN31, SIGMAR1, SNORA73A, NOMO2, PDIA6, TXNDC12, ELANE, LARS1, KIF2A, IDE, EIF1, SNORA23, MCM7, MIR223, PLP2, SRSF11, H4C13, ARHGDIA, EPS15, PEBP1, NAE1, RAB1B,
PSAT1, CISD2, FAR2, CDK2AP1, OLA1, TOMM20, AARS1, ERP44, TM9SF2, PSMA4, TMEM258, EIF4A3, IGFBP7, NSMAF, HSPA5, RFC2, YARS1, XBP1, NDUFB9, EIF4A1, STOML2, BMS1P20, SLC7A5, PTP4A2, UBE2J1,
H3C11, MRPL37, SERPINB1, GPI, UBC, SPCS2, HSPA8, PA2G4, SOD1, TFDP2, RPN1, SNORA70, MPDU1, ENTPD7, YTHDF1, NAXE, LAMP1, ERLIN1, NRG4, C1QBP, SRGN, BEX1, NUP43, PLD3, COA1,
PXK, CD81, CD151, TIMM23, TRAM1, LYZ, ATP5F1C, EIF5AL1, SNORA71A, VAMP8, NUCKS1, GNG10, AMZ2, MTRR, CSNK2B, SLC22A15, DNAJC3, H2AC15, G3BP1, SURF4, H1-5, HACD3, EXT2, CANX, TFDP1,
CYB5A, TMEM106C, SNAP23, H2BC20P, GPX4, UBLCP1, WDFY1, PHB1, GLO1, TMEM116, HMGB1, GABARAPL2, HLA-A, EIF3M, LMAN2, COMT, CTSD, SSR2, SCARNA12, RPL10, GZMA, CERS2, DPP7, PICALM, STT3A,
ILF2, BTG1, NIP7, MAT2A, CPNE8, CSTB, PDIA3, H2AC21, TP63, AKR1B1, PHGDH, CST7, H2AC7, PRPF8, GNB1, IDH3A, SRI, RBBP4, PPIB, SRPK1, RPN2, H2BC14, THOC7, CLDN1, APLP2,
SEC24D, MPO, IL2RG, FDFT1, MFNG, SARS1, SNORA24, MARS1, MRPL20, CSTA, MSL2, GINS2, SNORA71D, CBX5, LMAN1, TIMP1, MDM2, SLC43A3, PTBP1, TMEM39A, UBE2L3, SERPINB10, TPP1, MAPK1, SERINC2,
CALR, TMEM109, H3C2, MYB, NKG7, ITM2C, VCP, MLEC, ALDH1L2, EIF3CL, PSMD2, SNORA71C, HNRNPD, NNT, ANKRD22, TMEM167A, PTMA, S100A12, GANAB, PTPN13, SELENOT, HSPA9, VDAC3, ATP6AP1, H1-4,
VMP1, CAT, MCTP1, CDK4, GMPS, POM121C, PRRC1, COPB1, CSNK2A2, UBB, H2BC7, NME2, LRPAP1, COPS2, BAIAP2L1, VAT1, GLB1, DAZAP2, RPL17, PSMB2, NIPSNAP2, ARF1, ODC1, CA2, PSMD8,
NUCB2, ASNS, HDGF, TMBIM6, GARS1, GOLGA7, COPG1, GPX7, AMMECR1, UBE2G1, NME1-NME2, API5, PRTN3, ERH, RSL1D1, VPS25, SEC61A1, PM20D2, ECH1, ZDHHC16, RPS4X, COPB2, B4GALT5, CNIH4, SEC23B,
ALG8, BSG, EFTUD2, VCAN, PRNP, TMEM170A, SDHC, TMEM254, NUS1P3, PIGU, OCLN, STRADB, HSP90B1, COX16, SOAT1

Experiment: ZFX KD HUMAN GSE43021 CREEDSID GENE 157 DOWN
